CPC006 SKMEL28 6H-pi 103 hydrochloride-11.1
Homo sapiens, Enrichr library LINCS L1000 Chem Pert

Set type: genes differentially expressed after treatment with a drug or compound
Resource: https://clue.io/

Up-regulated or higher (53):
BCL6 AAK1 B4GALT7 KLHL22 COMT AGK NPAS2 STX1A PDE4DIP MARS1 WSB2 CNOT6 LSM14A DNTTIP2 BRD3OS WNT7A KBTBD11 CBLL1 ADGRE5 CCL5 DPT ATP6V1C1 TRAF5 LTK KRAS
NIPSNAP1 BMP3 COL1A1 ARMH3 TAF6 CCDC25 ATP9A DCAF8 BTN3A2 ASGR2 TNFRSF25 CDC5L BRCA2 EAF2 MAGI1 ERG CLBA1 PPP1R14B RRP1B PPP2R5A NT5C RPA3 NRF1 TOR1AIP1 PRPF18
ANGEL2 CCT8L2 EHMT1

Down-regulated or lower (65):
ADH5, ADRA1A, AGPAT3, AGPAT4, AKR1B1, ALMS1, AP1M2, ARHGAP25, ARHGAP28, ARHGAP35, ATF7IP, ATP5MJ, ATXN10, AURKA, BLMH, BTD, C14orf93, CAPN10, CD164, CD44, CDC14B, CFAP68, CHD8, CLCNKB, CLDN7,
COCH, COX7C, CSNK1G1, CSRNP2, CST6, CYP1A2, DBH, DFFB, DIPK2B, DUSP4, EED, ENPP1, ESRRA, FAM131B, FAM222B, FCMR, FGA, FIRRM, FN1, HNRNPAB, HSPH1, HTR5A, IARS2, IL16, IREB2,
ITGA8, ITSN1, KCNJ12, KIF18B, KLHL21, MELK, MMP2, MTERF3, NPBWR2, PIN1, PRL, RPN1, SH3BP5, SPDL1, TBC1D1
